Organism: Homo sapiens
Source: Enrichr library RummaGEO DrugPerturbations 2025
Set type: genes differentially expressed after treatment with a drug or compound
Resource: https://rummageo.com/

Up-regulated or higher (414):
AAAS, ABHD17A, ACOT7, ACTG1, ADGRB2, ADIPOR2, ADPRS, AEN, AGO1, AGO3, AJUBA, AK2, ALYREF, ANAPC16, AP3D1, APOOL, APP, ARHGDIA, ARID1A, ARL8B, ARMC1, ARMC6, ASAP1, ASF1B, ATAD2,
ATG3, ATP5IF1, ATP6AP2, ATXN7L3B, BCAS3, BCL9L, C12orf43, C12orf57, C1orf216, CABLES1, CACNG4, CACUL1, CALM2, CANX, CAPNS1, CARM1, CBX3, CBX6, CCDC22, CCDC28B, CD2BP2, CDC42EP4, CDC50A, CHD3, CHTF8,
CKAP2, CLASRP, CLIC1, CLIC4, CLSPN, CLSTN1, CLUH, CNKSR1, COMT, CRK, CRTC1, CSNK1D, CSNK2B, CTDNEP1, CTDP1, CTNNBL1, CTPS2, CYB561, CYRIB, DAAM1, DAND5, DAZAP1, DCPH1, DDX17, DDX5,
DDX6, DECR1, DKC1, DMAC2, DNAJC8, DNAJC9, DSG2, EAPP, ECE1, EEF1D, EFR3A, EIF1AX, EIF3E, EIF3I, EIF3L, EIF4B, EIF4G2, ELP2, EPB41, EPN3, ERO1A, ESD, ESPL1, ESRP1, ESYT2,
EXOSC5, FAM193A, FAM234A, FARSA, FASN, FKBP4, FOXA1, GAA, GADD45GIP1, GALK1, GALNT1, GATAD2A, GCH1, GEMIN7, GET1, GMEB1, GMFB, GNA11, GNPDA1, GPATCH3, GPC6, GPN2, GRAMD1A, GRB2, GREB1,
GRN, GTF2I, GTPBP3, GTPBP8, H2AX, HACD2, HDAC1, HDAC2, HECTD1, HMBS, HMG20B, HMGN1, HMGN2, HNRNPH2, HSF1, HYOU1, ID2, IDH3G, IGFBP4, INO80C, IQCC, ISOC2, ITGB4, ITM2B, JOSD2,
JUND, KHDRBS1, KIAA0319L, KLF16, KPNA4, KPNA6, KPNB1, LAGE3, LDHA, LONP1, LSM10, LSM14B, LSR, MAF1, MAGED1, MAP3K6, MAP7D1, MAPK1IP1L, MARCKS, MBTPS2, MECR, MED18, METRNL, MICOS13, MID1IP1,
MIF4GD, MKNK2, MROH6, MRPL12, MRPL58, MRPS15, MRPS34, MRPS7, MRRF, MSL1, MTDH, MTHFD1L, MVB12A, MYO1E, NAA10, NACC1, NADSYN1, NARS1, NCAPD2, NCDN, NCLN, NCMAP, NDUFA8, NDUFB9, NHERF1,
NIPAL3, NKAIN1, NME2, NMNAT1, NUDC, OAZ1, OGFOD2, OSBPL8, OTUD3, PABPC1, PACS1, PAF1, PCBP2, PCDH9, PCLAF, PCSK1N, PDCL, PDIA4, PEF1, PFN1, PHACTR4, PHC2, PHF20L1, PHLDA1, PIGV,
POLR1B, POLR1G, POTEF, PPA1, PPP1R12A, PPP1R13L, PPP1R37, PPP1R8, PPP1R9B, PPP6R3, PRG2, PRKAR1A, PRKCSH, PRKDC, PRPF31, PRR11, PSMA3, PSMB2, PSMC5, PTAFR, PTGES3, PTP4A2, PTPRA, PTPRU, PUM1,
RAB6A, RAD21, RAI1, RARG, RB1, RBIS, RBM23, RBM26, RBM39, RC3H2, RCAN3, RCC1, REEP4, REPIN1, RERE, REXO2, RMDN1, RMP64, RNF138, RNF139, RNF19B, RNF207, RPL13A, RPL18, RPL23A,
RPL30, RPL36, RPL37A, RPS15, RPS16, RPS25, RPS6KA1, RRP7A, S100PBP, SAMD4B, SCAMP2, SCAMP4, SCFD1, SDC2, SDC3, SEC23A, SEC24C, SELENON, SELENOO, SEPTIN7, SERINC2, SESN2, SF3B5, SFPQ, SFTPA2,
SLC19A1, SLC25A10, SLC25A37, SLC25A6, SLC35B1, SLC38A2, SLC39A6, SMAD6, SMARCA4, SMARCD2, SMARCE1, SMIM12, SMIM44, SMUG1, SMURF2, SNRNP40, SNRPC, SNRPD2, SPINT2, SPPL3, SQLE, SREBF1, SRRM1, SRSF1, SRSF10,
SRSF4, STIP1, STK40, STMN1, SULF1, SUMF1, SUMO2, SUPT6H, SYAP1, SYNCRIP, SYNGR2, TACO1, TAF12, TBCD, TBX2, TCF7L1, TEDC1, TFAP2E, TFF1, TFF3, THAP12, THEM6, THRAP3, TIMM8A, TIMM9,
TLE5, TLK2, TMC4, TMEM147, TMEM200B, TMEM222, TMEM234, TMEM238, TMEM240, TMEM39B, TMEM50A, TMEM54, TNIP2, TNPO2, TOB1, TP73, TPT1, TRABD, TRAPPC3, TRAPPC6A, TRIM28, TRIM62, TRIM8, TRNAU1AP, TSPYL1,
TUBA1C, TXLNA, TXN2, UBALD2, UBB, UBE2S, UPK3B, USF2, VAPA, VARS1, VBP1, VEZF1, VHL, VPS37B, VWA8, WASF2, WDR13, WDR45B, WIPI1, XKR8, XPOT, XRCC5, YARS1, YBX3, YJU2B,
YTHDF2, ZBTB45, ZC3H13, ZCCHC17, ZDHHC12, ZDHHC18, ZMYM1, ZMYM4, ZMYM6, ZNF24, ZNF362, ZNF696, ZNF740, ZSCAN21

Down-regulated or lower (303):
NUP210, ZFP41, METAP1D, RBBP9, RPS2, BAHD1, PDIA3, FBXO2, ZNF587, ACOT2, MAPK3, TAOK3, AKAP9, MAGEF1, INHBB, PEBP1, FZD1, ZNF512B, OGFR, YIPF2, NUB1, UNC119B, CLDN12, TET2, CCDC85B,
MYO1B, SLC7A5, NFKB1, CADM1, PNN, MOCS3, FIS1, SOWAHB, CDC42EP1, AVEN, FBRSL1, PRDM16, PKN2, SND1, HSPB1, UBC, SULF2, PLEKHM2, AP2A1, EIF3B, RBBP7, LMNB1, RBM25, PRR15, TKT,
WWC2, SENP2, COPS7B, TMED10, VPS13D, MAP3K2, SLC38A7, PLOD3, HEMK1, EIF4A2, GPC1, ZNF419, DDI2, MICU2, PSMC4, NFE2L2, SMARCB1, PLEKHG3, SLC5A6, MMGT1, B2M, GLT8D1, GNAS, ID1, PCYOX1,
CMTM4, TOMM7, NUDCD3, PPP3CA, PLD3, PKN1, EMP2, C8orf82, HERPUD1, USB1, GDF11, LETMD1, BTBD6, FBXW7, PGRMC1, C19orf53, KNTC1, RNF103, POLE, RPS3A, FMNL3, BOK, BCL2L1, CHMP1A, SGMS2,
EEF2K, MAPDA, USP42, S100A9, MRPL57, MKRN1, PSME3IP1, UBXN1, ZNF664, PDXK, SEC23B, EFNB2, TCEA3, VGF, CENPB, GGA1, PNMA1, CCDC68, HTATSF1, KRT80, EFHD1, HNRNPUL2, UBE3C, PSMD6, ZBTB35,
PGM3, PSEN2, MORF4L2, SAC3D1, ORC6, CREBL2, NOB1, CAMTA1, MACROH2A1, CSTF1, MOSPD2, ZNF551, LTBP1, CCDC85C, RPS23, ZNF416, ZNF134, STAT1, CPT1A, PAPOLA, ANP32A, OGFOD1, PERM1, SETD6, CALM3,
MICOS10-NBL1, GTPBP10, ARL6IP4, AJAP1, ING3, AIF1L, EEF1AKMT4, LMBR1, PRR13, SH3BP4, KRT8, DERL1, CBLL1, SPRING1, ATF5, HM13, CASP9, TAF6, EXOC6B, FIBP, TYRO3, ZNF530, CHCHD10, SLCO4A1, TCEAL1,
CMTM3, CIAO2B, CLASP1, NUP35, SPINT1, CNOT1, TGOLN2, UGT1A6, IFT22, STYXL1, SPATS2, PDPR, UBXN6, DTYMK, DDR1, SECISBP2L, CERS6, NCOA3, METTL9, DBF4, RAPGEF2, SEPTIN2, ADRM1, TMEM184C, HCFC1,
YPEL3, MYH9, VPS72, GIPC1, WDR6, CCT4, RMND5A, CORO1C, RSL24D1, DLX1, PRDX2, UGT1A1, UBR4, BCAS4, TXNL1, PRMT9, OSBPL2, MMP15, SLC11A2, ZC3H15, PRDM2, IL17RA, SRI, BCAM, ZYX,
SPG11, SERF2, ASAP3, RAB27B, LDOC1, ZNF776, SRP14, GNL3, KLHL36, EVL, DIP2B, BMP7, FBXO33, GIGYF1, RGS6, HSP90AA1, E2F2, ATG4B, NCOR2, ZFYVE1, WNT4, EIF3G, SF3B3, HNRNPA0, HES4,
DGCR8, ARSD, ZFX, PPP6R1, CASTOR1, FOSL2, ZBTB1, TBC1D10A, SERINC1, GOT2, CDC42, UBE2D3, ZBTB25, FAAP20, AP2M1, CASKIN2, PRPF6, MARK3, EPCAM, CST3, BZW1, CCND1, PREX1, DCAF4, IFI27,
CD47, C20orf204, FAM20C, SPECC1L, BOLA2B, ARHGEF10L, ACOT4, TXN2, ETF1, ZNF217, MCRS1, DUT, MSH6, PSMA6, SLC2A4RG, RNF41, SLC35A4, THAP4, STAU1, MDH2, NCBP2AS2, STK25, DNAJC11, DPF3, AHSA1,
IFT27, EIF3D, EPHB3

Gene list: GSE190384,GSE190386 3 V 8 FULVESTRANT HUMAN
Study: GSE190384, GSE190386
